# propofol homo sapiens gpl570 gds2772 chdir

Organism: Homo sapiens
Source: Enrichr library Drug Perturbations from GEO 2014
Set type: genes differentially expressed after treatment with a drug or compound
Resource: http://www.ncbi.nlm.nih.gov/geo/

Up-regulated or higher (195):
UQCRB, ST13, CS, YWHAE, RPS3A, PRNP, TPM3, NME1-NME2, TBL1XR1, C4orf54, TAGLN, CCDC80, NREP, NDUFB2, TMT1A, HBA2, LRRC49, DYNLL1, CORIN, PTPRO, ADH1B, RPL13, LGALS3, AP3S1, TNNT2,
SLN, PRRX1, RPS16, PEA15, SULF1, GLO1, NIBAN1, AAMDC, MTCH1, RPLP1, TNNC1, PARK7, NR2F2, SYT13, SPCS2P4, EIF4A2, CCNG1, MSRB3, PTGES3, RARRES2, PDE4DIP, ADI1, LAPTM4B, TSC22D3, FKBP5,
ARL6IP5, NTM, KRT19, RPS27A, PRDX1, TPM1, CAP2, RHOQ, RPL7A, RPL23A, RABGAP1L, RPL36AL, DCAF6, SLPI, NONO, RPS15, RPS23, RPS17, MDH2, IGHV4-31, TMEM176B, TUBA1B, ANAPC13, MYL6, ITLN1,
PAM, GATA6, RCAN2, RPS28, HP, RPL13A, PGAM1, SRP9, GPX3, PEBP1, PDLIM5, HINT1, FTL, REEP1, A2M, SEMA3C, RTRAF, TOMM6, GABARAPL2, UQCRC1, BEX4, PRDX2, REEP5, NRAP, HNRNPA3,
RRAD, TIMM21, RPSA, RAC1, S100A10, MYL9, NDUFC1, RPS20, NDUFB9, RPL15, CNBP, PPIC, CYAT1, CAMK2D, RPL19, MAP3K20, SKP1, IDH1, ATP5ME, AK1, RPL30, CFB, MXRA7, RPL10A, PTGDS,
HPR, UROD, TGFBR2, SELENOW, RPS14, SYNPO2L, CYBRD1, ADM, ADD3, MAOA, TCEAL2, EFEMP1, PTP4A2, GNG5, EIF3K, NDUFA11, CLGN, NOP53, PKIG, AIDA, MORF4L1, TMEM245, NDUFA5, COG5, ANXA8L1,
NPTN, MYLK, ME2, H2AZ1, RPS2, PRDX6, ANAPC16, CXADR, PRDX5, SLC8A1, RPS18, PCYOX1, SAT1, SMPX, AFG3L2, BEX3, EEF1D, ANXA2, RACK1, FHL1, RPL14, PDHB, SLC38A1, RDH14, GNAS,
RPL21, GTF3A, RPS4Y1, HSPB1, PTDSS1, BCHE, C3, RPL32, CDCA7L, RPL12, CAV1, TMSB4XP8, HSP90AA1, FBXO9, RPL10, PXYLP1, SMIM10L2B, TMEM14B, HSPB7, PPIA

Study: GDS2772
